GSE233679 5 V 13 NICOTINAMIDE HUMAN
Homo sapiens, Enrichr library RummaGEO DrugPerturbations 2025

Study: GSE233679
Set type: genes differentially expressed after treatment with a drug or compound
Resource: https://rummageo.com/

Up-regulated or higher (770):
ABCC3, ABHD14B, ABI2, ABI3BP, ACAD11, ACBD3, ACO1, ACSS2, ACTA2, ADAM10, ADAM19, ADAM9, ADAMTS1, ADAMTS6, ADAMTSL2, ADAMTSL4, ADAMTSL5, ADAP1, ADARB1, ADAT2, ADCY7, ADIPOR1, AEBP1, AFAP1, AHCYL1,
AIG1, AK4, AKR1C1, AKT3, ALDH1A3, ALDH3A2, ALDOC, AMIGO2, ANGPTL4, ANK3, ANKRD1, ANKRD29, ANTXR1, AOX1, AP1G2, APBB2, APCDD1L, APLP1, APLP2, ARAP2, ARHGAP23, ARHGEF10, ARHGEF16, ARHGEF26, ARHGEF28,
ARHGEF3, ARIH1, ARMC10, ARMC9, ARRDC2, ARRDC4, ARSD, ARSK, ART4, ASAP2, ASPN, ASS1, ATF6, ATP13A3, ATP2A3, ATP2C1, ATP6V0A1, B2M, B3GALT2, B4GALT1, B4GALT7, BAMBI, BBS2, BCL2L13, BDNF,
BEX2, BGN, BHLHA15, BHLHE40, BICC1, BLTP3A, BNC1, BTRC, C17orf107, C1orf198, C1QTNF1, C1S, C6orf89, C9orf72, CACNG8, CADM3, CALCOCO2, CALD1, CALU, CAPRIN2, CARD11, CARNS1, CCDC68, CCDC80, CCL20,
CCN2, CCNA1, CCND1, CCNDBP1, CCPG1, CD200, CD274, CD46, CD55, CD58, CD59, CDC37L1, CDC42EP5, CDH10, CDH11, CDH2, CDH20, CDH6, CDK14, CDPF1, CELSR1, CERCAM, CERS6, CFAP251, CFH,
CFLAR, CGREF1, CKAP4, CLCC1, CLDN1, CLIC3, CMBL, CMTM4, COL11A1, COL16A1, COL1A2, COL3A1, COL4A1, COL4A2, COL4A4, COL4A5, COL4A6, COL5A1, COL5A2, COL8A1, COL8A2, COPG2, CORO2A, CPA4, CPM,
CPT1A, CRELD1, CRIM1, CRISPLD2, CRLF1, CRTAP, CRYZ, CSGALNACT2, CTPS1, CUL4B, CUX1, CXCL12, CXorf38, CXXC1, CYBRD1, CYP26B1, CYP4V2, DAAM1, DAPK1, DCLK1, DDHD2, DDIT4, DENND2D, DESI2, DGKA,
DGKI, DHRS3, DKK1, DLG1, DMD, DNAJB9, DNASE1L1, DOK7, DPP4, DPP9, DSC3, DSE, DUSP12, DUSP22, DYM, EBF3, EDA2R, EDIL3, EDN1, EDN2, EEF1AKMT3, EFEMP1, EFL1, EFNA5, EGR1,
EIF2AK1, EIF2AK4, EIF4A2, EIF5A2, EMB, EMC2, EML2, ENC1, ENDOD1, EPAS1, EPDR1, EPG5, EPHA3, EPHB6, EPHX1, EPS8, ERAP2, ERCC6, ERLEC1, ERLN, ERMP1, ERO1B, ERP44, ESYT2, EVA1C,
EVI5, EXT2, EZR, F2RL2, F3, FAH, FAM114A1, FAM120A, FAM163B, FAM167A, FAM177A1, FAM20B, FAM8A1, FBLN2, FBLN5, FBN1, FBN2, FBXO32, FECH, FERMT2, FGF13, FGFR3, FGL2, FHL2, FKBP11,
FKBP5, FLNB, FMNL3, FNDC3B, FNTA, FRMPD4, FSTL1, FSTL3, FTL, FUCA1, FUT8, GABARAPL1, GABBR2, GABRE, GADD45A, GADD45B, GALC, GALNT10, GALNT2, GATA4, GATA6, GDF15, GDF6, GFPT1, GID4,
GLB1, GLIPR2, GLIS2, GLMN, GLRX, GNB5, GOLGA8B, GPNMB, GPR137B, GPR65, GPRC5A, GPX7, GRID1, GRIN2D, GSAP, GSDME, GSR, GSTM3, GSTM4, GSTT2B, GTF2H5, HAGHL, HAND2, HAPLN1, HEATR5A,
HEG1, HERPUD1, HERPUD2, HHAT, HHIP, HIF3A, HOMER2, HOXD8, HPS5, HSP90B1, ICAM1, IFNAR2, IFNGR1, IFNGR2, IGF2, IGFBP3, IGFBP5, IGFBP7, IKZF2, IL13RA1, IL1A, IL1B, IL27RA, INPP4A, INSL3,
INTU, IPO5, IRAK3, IRS2, ITGA11, ITGA4, ITGB3, ITGB5, ITIH3, ITM2A, ITPR2, ITSN1, JAK3, JDP2, KBTBD11, KCMF1, KCNAB2, KCNK6, KCTD11, KCTD16, KCTD20, KDELR2, KDELR3, KHNYN, KIAA0319L,
KIF26B, KLF9, KLHL26, KLHL36, KLHL5, KRT18, KRT7, KRT8, KRT86, L3HYPDH, LACC1, LACTB, LAMA2, LAMA4, LAMC2, LAMP3, LARS1, LATS2, LEPROT, LGMN, LHPP, LIMA1, LITAF, LMCD1, LMF1,
LMO7, LOC102724428, LOX, LOXL3, LOXL4, LRP11, LRP12, LRP8, LRRC8D, LTBP3, LXN, LYPD6B, MACROD1, MAN2A1, MAOA, MAP2K1, MAP6, MARCHF4, MATN2, MBOAT2, MCC, MCFD2, MEDAG, MEGF6, MELTF,
MEST, METTL8, MFAP5, MGAM, MGARP, MGST1, MICAL2, MICB, MKNK2, MLEC, MLLT11, MMP2, MN1, MOK, MPPE1, MPZL1, MRC2, MRLN, MSN, MSRB3, MT1A, MTHFD1L, MXD1, MXI1, MYADM,
MYH1, MYH13, MYH4, MYL12A, MYL12B, MYOCD, MYPN, MYRF, NANS, NBPF10, NBPF19, NBR1, NCAM2, NCSTN, NEBL, NECAP1, NEDD9, NEK11, NEK6, NEK7, NEK9, NF2, NFE2L2, NFKBIZ, NGF,
NIPA1, NIPAL1, NIPAL2, NIPAL3, NIT2, NLRX1, NOTCH2NLB, NPAS1, NPC1, NPIPB6, NPTX1, NPTXR, NPY4R2, NQO1, NRCAM, NSG1, NT5DC1, NTN4, NUAK1, NUBPL, OBSCN, OCRL, OLR1, OPHN1, OPLAH,
OPTN, OSBPL3, OSGIN1, OSGIN2, OXTR, P2RX5, P4HA1, P4HA2, P4HA3, PABPC4, PACS1, PALLD, PANX2, PAPPA, PAPSS2, PARVA, PAWR, PCDH10, PCDHA4, PCYOX1, PDCD1LG2, PDE10A, PDE4DIP, PDGFB, PDIA3,
PDLIM3, PDLIM5, PDPN, PER1, PERP, PEX19, PGAP1, PGM1, PGM2, PGM3, PHF24, PIEZO2, PIGZ, PINK1, PIP4K2C, PIWIL2, PKDREJ, PKP2, PLA2G12A, PLA2G4A, PLAAT3, PLAAT4, PLAT, PLEK2, PLEKHB2,
PLK2, PLK3, PLOD2, PLSCR4, PLXDC2, PLXNA2, PMEPA1, PNKD, POLI, POLR3G, PON2, POSTN, PPARA, PPM1J, PPP1R13L, PPP1R14A, PPP3CA, PROSER2, PRR15, PRR5L, PRUNE2, PSD4, PSG6, PSTPIP2, PTGFRN,
PTGIS, PTGR1, PTGR2, PTGS1, PTPRJ, PVR, PXDC1, PXYLP1, PYCR1, PYGL, QTGAL, RAB11FIP1, RAB3GAP1, RAB9B, RARA, RARB, RARG, RARRES1, RBMS1, RBMS3, RECK, REM1, RFTN1, RGS11, RHBDF2,
RHOBTB3, RNASE4, RNF150, RNF170, RORA, RPL9, RPRD1B, RPS6KA2, RRAS, RUSC2, S1PR3, SACK1G, SC5D, SCARB1, SCD5, SCG5, SCIN, SEC14L1, SEC14L2, SEC22B, SEL1L3, SEMA3C, SEMA4F, SEPTIN6, SERPINE1,
SERPINE2, SEZ6L2, SGK1, SH2D4A, SH3KBP1, SH3RF1, SHC1, SHC3, SIPA1L1, SIRAL2, SIRPA, SIRT5, SLC11A2, SLC13A3, SLC15A4, SLC16A12, SLC16A4, SLC17A5, SLC19A2, SLC22A3, SLC22A5, SLC25A37, SLC25A43, SLC30A4, SLC31A1,
SLC35G2, SLC39A14, SLC3A2, SLC50A1, SLC66A1, SLC6A6, SLC7A11, SLC7A2, SLC7A5, SLC7A6, SLC9A7, SLC9B2, SLIT3, SLTM, SMAD6, SMAD7, SMIM43, SNAI1, SNAPC3, SORT1, SPANXN3, SPATA18, SPATS2, SPECC1, SPG11,
SPINT2, SPOCK1, SQOR, SRGN, SRPX2, SRXN1, SSPN, ST6GAL2, STAMBP, STAT3, STC2, STT3B, STX11, STXBP2, SUGCT, SULF1, SULT1E1, SUSD1, SUSD6, SVEP1, SYNGR1, SYNGR2, SYT15B, TAF4B, TAGLN,
TALDO1, TAPBP, TARBP1, TBC1D3E, TBC1D8B, TBX15, TBX20, TCIM, TEP1, TES, TFAP2A, TFPI2, TGFB2, TGFBI, TGM2, TH, THBS2, TIMP1, TINAGL1, TIPARP, TIPE3, TKT, TLCD5, TLR4, TM2D1,
TMEM156, TMEM164, TMEM171, TMEM50A, TMEM59, TMEM8B, TMTC1, TMTC2, TNFRSF10B, TNFRSF21, TNIK, TNS1, TOR1B, TPM1, TRANK1, TRIM22, TRIM56, TRIM62, TRPC1, TRPC4, TSC22D3, TSPAN13, TSPAN14, TSPAN31, TUFT1,
TXNIP, TXNRD1, TXNRD3, UAP1, UBE2H, UBE2J1, UBE3C, UBL4A, UGCG, ULBP2, ULK2, UNC13B, UNC5B, UQCC2, UROS, UXS1, VEPH1, VGF, VIPR1, VMP1, VPS37A, VPS39, VSIG10L, VSIR, VSTM2L,
WDR1, WIPI1, WNK4, WNT2B, YIPF5, ZBTB16, ZC3H6, ZDHHC9, ZFAND3, ZFP36L1, ZFYVE28, ZKSCAN3, ZMAT3, ZNF175, ZNF185, ZNF215, ZNF274, ZNF429, ZNF514, ZXDB

Down-regulated or lower (685):
A2M, ABCA1, ABCG2, ABLIM1, ABLIM3, ACE, ACR, ACVRL1, ADAMTS4, ADAMTS9, ADAT1, ADGRA3, ADGRF5, ADGRG1, ADGRL2, ADRA1D, AFAP1L1, AFF3, AIF1L, ALDH1A1, ALPK3, AMOTL1, ANGPT2, ANGPTL2, ANKRD13A,
ANLN, ANTXR2, APEX1, APLN, APOBEC3B, ARHGAP17, ARHGAP18, ARHGAP31, ARHGAP33, ARHGEF15, ARL4C, ARRB1, ATP2B1, ATP2B4, ATP8A1, AURKA, BAALC, BACE2, BCL2L14, BCL6B, BIRC5, BLM, BMX, BRCA1, BRD8,
BRMS1L, BTG1, BUB1, BUB1B, C12orf75, C14orf132, C1QTNF6, C1QTNF9B, C2CD4B, C3orf70, CA4, CAB39L, CALCRL, CAV1, CAVIN2, CAVIN3, CBX1, CBX2, CCDC152, CCDC178, CCDC3, CCL14, CCNB1, CCNB2, CCNF,
CCT2, CCT6A, CCZ1B, CD2BP2, CD34, CD4, CD82, CD93, CDC20, CDC25B, CDC25C, CDC45, CDC6, CDCA3, CDCA5, CDCA7, CDCA8, CDH5, CDK11A, CDK2, CDKN2C, CENPA, CENPF, CENPI, CENPL,
CEP128, CEP55, CETN2, CFAP107, CGNL1, CHAF1A, CHAF1B, CHD3, CHN1, CHRM2, CHST1, CHST15, CIP2A, CITED2, CKAP2L, CKS2, CLEC14A, CLEC1B, CLMP, CLSPN, CLU, CMPK2, CNRIP1, COL12A1, COL18A1,
COL27A1, COL5A3, COLEC12, CORIN, CORO2B, CRACD, CRACDL, CRTAC1, CRYBG1, CSF2RB, CSGALNACT1, CTHRC1, CTTNBP2, CYP26A1, CYTL1, DAB2IP, DBI, DCC, DCHS1, DDX1, DDX46, DENND3, DEPP1, DHCR24, DHDDS,
DHFR2, DHX15, DHX9, DIPK2B, DIRAS3, DLGAP5, DLL4, DNAJA1, DNAJC7, DNAJC9, DNMT1, DOCK9, DPF3, DPYSL2, DRD1, DTL, DTYMK, DUSP4, DYSF, E2F1, E2F8, EDNRA, EFHD2, EFS, EGFR,
EIF5, ELAPOR2, ELMO1, ELOA, EML1, EMP1, EMP2, ENPP1, EPHA4, EPHB4, EPHX4, ERCC6L, ERG, ESAM, ESPL1, ETV1, ETV5, EXO1, EXOC6, EXOG, EZH2, FABP4, FABP5, FAM107A, FAM111B,
FAM124A, FAM124B, FAM13A, FAM168B, FAM180A, FANCA, FBXO5, FBXW8, FEN1, FGD5, FLT1, FLT4, FMN1, FMN2, FOXD1, FOXF1, FOXM1, FOXP1, FRAS1, FRMD4B, FRY, FST, FZD1, FZD7, G0S2,
GBP2, GDAP1, GFOD2, GIMAP4, GIMAP6, GIMAP8, GINS1, GINS3, GINS4, GJA4, GJA5, GLT8D2, GMNN, GNA14, GNG2, GPIHBP1, GPM6B, GPR85, GTSE1, H1-0, H2AX, H2AZ1, H2AZ2, H3-3B, HAS2,
HAUS8, HECW2, HEXIM1, HEY1, HID1, HJURP, HMGB3, HMGN2, HNRNPA2B1, HNRNPD, HNRNPDL, HNRNPH1, HNRNPH2, HNRNPK, HNRNPL, HNRNPM, HNRNPR, HNRNPU, HNRNPUL1, HOPX, HOXA10, HOXA5, HOXA7, HOXA9, HOXB2,
HOXB3, HOXB4, HOXB6, HOXB7, HSPE1, HTRA1, HYLS1, ICA1, ICAM2, IGFBP2, IL18R1, ILKAP, INCENP, ING3, INPP5D, IPO9, ITGA6, KCNH8, KCNJ8, KCNMA1, KCTD10, KCTD3, KDR, KHSRP, KIAA0040,
KIF15, KIF19, KIF20A, KIF21B, KIF22, KIF23, KIF24, KIF2C, KIF4A, KIFC1, KLHL6, KNSTRN, KPNA2, KPNB1, LAMA4, LAMB3, LAPTM5, LCP2, LDB2, LIN7A, LIPG, LMNB1, LMO2, LPAR1, LPIN1,
LRATD1, LRCH2, LRFN5, LRRC17, LRRC32, LTBP1, LYVE1, LZTS1, MAGEF1, MALL, MAML3, MAP4K4, MAPK8IP1, MARCKSL1, MASTL, MCAM, MCM10, MCM3, MCM4, MCM7, MCTP1, MED27, MEIS1, METAP1, MEX3A,
MFNG, MGAT4A, MGST2, MKI67, MLH1, MMRN1, MMRN2, MPP3, MRC1, MRPS6, MSANTD3, MTMR4, MTUS1, MUSK, MXRA5, MXRA8, MYCN, MYLIP, MYLK, MYO10, MYO1B, MYO5C, N4BP3, NALF1, NANOS3,
NASP, NCAPD2, NCAPD3, NCAPG, NCAPG2, NCAPH, NDC80, NDST1, NEK2, NEO1, NES, NETO2, NEURL1B, NFATC2, NFIL3, NFYA, NHSL2, NIBAN1, NOP56, NOTCH4, NPRL3, NR2F2, NR5A2, NRARP, NREP,
NRG1, NRGN, NRK, NRM, NRN1, NRP1, NSD2, NTNG2, NTSR1, NUP35, NUP62, NUSAP1, OLFML3, OSGEP, PAG1, PALD1, PALMD, PAMR1, PARP1, PARPBP, PBK, PCDH12, PCDH18, PCDH7, PCDHGA10,
PCDHGC3, PCNA, PDE4B, PDGFRB, PECAM1, PEX26, PGAP4, PGF, PHAX, PIK3C2B, PIK3R3, PIMREG, PITPNC1, PKIG, PKN3, PKNOX1, PLAU, PLCG2, PLCL1, PLEKHG1, PLEKHG4B, PLK1, PLK4, PLPP3, PLXNA4,
POLE3, POU4F1, PPP1R16B, PPP4R1, PRC1, PRDM1, PREX1, PREX2, PRIM2, PRKAR2B, PRKCA, PRKCH, PRPF4, PRR11, PRR16, PRRX1, PRSS12, PRXL2A, PRXL2B, PSIP1, PSRC1, PTGER2, PTGER4, PTMA, PTN,
PTPRD, PTPRE, PZP, RAB38, RAB3B, RACGAP1, RAD51, RAD51D, RALB, RALGAPA2, RAPGEF5, RASA3, RASAL3, RASGRF2, RASGRP3, RASIP1, RASSF2, RAVER1, RBM14-RBM4, RBM17, RBM8A, RBMX, RCAN1, RELN, RFC2,
RFC3, RFWD3, RGS3, RGS7BP, RHOJ, RIN3, RNASE3, RNF103-CHMP3, RNF144A, RNF144B, ROBO4, RRM1, RRM2, RUNX1T1, RUNX2, RUNX3, S1PR1, S1PR4, SACK1D, SAE1, SAPCD2, SASH1, SCARA3, SCARF1, SCD,
SCG3, SCHIP1, SCN8A, SCUBE3, SDC1, SDC2, SEMA3A, SEMA3G, SEMA5A, SEPHS1, SERPINB7, SETBP1, SF3A3, SFPQ, SFRP1, SH2B3, SH2D3C, SH3BP5, SHANK2, SHANK3, SHCBP1, SHE, SHISA3, SHMT1, SHROOM4,
SIX1, SKA1, SLC12A6, SLC25A15, SLC26A9, SLC4A8, SLC8A1, SLITRK5, SMARCD1, SMARCE1, SMC1A, SMIM3, SNAI2, SNAP25, SNN, SNX10, SOCS2, SOCS3, SORD, SOX11, SOX7, SOX9, SPAG5, SPATA13, SPATC1L,
SPATS2L, SPDL1, SPNS2, SPRED2, SPTA1, SPTBN5, SRSF1, SRSF6, SSBP3, ST6GALNAC3, ST8SIA4, STAB1, STC1, STEAP1, STEAP1B, STK32B, STK39, STMN1, STMN3, SULF2, SUPT16H, SVIL, SYNE3, SYNJ2, SYT1,
SYT12, SYTL2, TACC2, TACC3, TADA2A, TAL1, TBX2, TBX3, TBX5, TCF19, TEAD2, TENM3, TENM4, TFDP1, TFIP11, THRA, THSD7A, TICRR, TIE1, TIMELESS, TJP2, TM4SF18, TMCC3, TMEFF2, TMEM119,
TMEM132B, TMEM200C, TMEM255B, TMEM273, TMEM35A, TMEM70, TMEM88, TMEM97, TMSB15B, TNFRSF19, TNNC1, TONSL, TOP2A, TP53INP2, TPM3, TPX2, TRA2B, TRERF1, TRHDE, TRIB1, TRIM55, TRUB2, TSFM, TSPAN15, TSPAN18,
TTK, TTLL11, TULP3, TXNL4B, TYMS, UACA, UBE2C, UBE2E3, UBE2T, UBR7, UHRF1, UTP14A, VAT1L, VCL, VPS29, VPS37B, VWA5A, VWF, WDR17, WDR76, WLS, WSCD1, XPO7, XRN2, XRRA1,
XYLT1, ZBED1, ZC3H4, ZNF326, ZNF366, ZNF521, ZNF608, ZNF618, ZNF697, ZWINT
